Organism: Homo sapiens
Source: Enrichr library LINCS L1000 Chem Pert
Set type: genes differentially expressed after treatment with a drug or compound
Resource: https://clue.io/

Up-regulated or higher (84):
ARID5B, ATG9A, HTR5A, NR3C1, BCL10, SYK, RAP1GAP, HEBP1, SMC3, CMAS, IMPG2, BBS4, FRMPD1, AP1M2, CDC40, BLTP1, ARL4A, ZXDB, ACAA2, HAVCR1, STXBP1, AAGAB, OGT, TMEM230, HLA-DRA,
HOXA11, WASHC3, AHNAK, KCNK5, CPD, DYNLT1, NALF2, BMP2K, HINT1, APMAP, HLTF, PLEKHH3, ACSF2, RBMX, ZWINT, PAX4, C5, CCKAR, PTPN22, ADRA1A, ADD3, ABCA5, CDC14B, CAT, CAV1,
PLCE1, B4GALT4, ADH5, ENPP1, HLF, AZGP1P1, SYT11, ATP2B2, DUSP6, CAPZA2, MLEC, CAMSAP1, ITGB3BP, FAM149B1, CCHCR1, IL16, CD63, CREB3L1, NR0B1, DNAI2, IL21R, TBC1D1, ENC1, DTNA, LIMCH1,
SH3BP5, NXT2, ASXL2, CRK, LOC100508797, NR0B2, BLVRB, CYCS, CRBN

Down-regulated or lower (69):
ABHD5, ADAM23, AHCYL2, AKAP8L, ALDH4A1, ANAPC5, ANXA2P1, ANXA2P2, AP3S2, APOF, ARFGEF1, ARSD, ASGR2, ATN1, ATXN7L1, BIN3, BLCAP, BRCA2, BTBD7, CALCRL, CAMK2B, CAPNS1, CASP6, CCND3, CCR3,
CDC27, CDH2, CEP97, CLCA2, CS, CYB5B, DBR1, DECR2, DPF2, FABP2, FUBP1, GABBR2, GABRA6, GAR1, GNB5, GP2, GTF2E2, GYS1, H4C4, HCG4B, HEXIM1, HOXD3, IDH2, KAZN, KIF14,
KIFBP, MMP2, MTCL1, NPRL3, NR4A2, NRG1, PGAM1, PLXNB2, PRDM2, PTK2, PTMA, PTPN14, PTPRF, SATB1, SEC63, SYPL1, TDRD3, ZKSCAN4, ZNF586

Set: CPC006 HCT116 6H-phorbol-12-myristate-13-acetate (pma)-10.0
